Gene set: Methyl aminolevulinate (hydrochloride)_NCI-H2030
Species: Homo sapiens
Database: Harmonizome dataset Tahoe Therapeutics Tahoe 100M Perturbation Atlas
Description: Methyl aminolevulinate (hydrochloride) perturbation in NCI-H2030 cell line (Tahoe Therapeutics)
Set type: drug perturbation
Association: gene-drug perturbation associations by differential expression of gene following drug perturbation
Measurement: gene expression by RNA-seq

Increased expression (100):
FTH1, ERRFI1, CRIM1, EEF2, PABPC1, TPM3, PPP3CA, HNRNPC, P4HB, SAMD4A, UBR5, AKAP12, MACF1, RPS4Y1, UBASH3B, HSP90AB1, NFAT5, PDLIM5, VMP1, ERBIN, CCNL1, ARIH1, SEMA3C, PLOD2, PDIA6,
MYH9, BRD2, ZFAND3, COPA, ITGB1, EEF1A1, HIVEP2, BNIP3L, SMOC1, PLS3, DOCK4, MKLN1, FNDC3B, RNF145, MCL1, KTN1, CNOT1, SRRM2, HSPA8, ASH1L, APP, STAT3, WDR43, AKAP13, CALR,
RPL3, RBPJ, MSN, HDGF, EIF4G1, NEDD4L, WAC, RASAL2, PRRC2C, RTN4, HNRNPA1, ELL2, TFG, TBC1D8, DSCAM, XRCC5, FGB, POTEF, CUL3, PPP1R15A, BCLAF1, EIF3A, PNN, DYRK1A, ANKRD11,
ZSWIM6, HNRNPU, CSNK1A1, UBAP2L, PRPF8, APLP2, KMT2E, PSME4, SPRED2, SETD5, MLLT10, RPS18, RICTOR, YAP1, ADAM17, EPG5, DDAH1, HERC4, MBNL1, HSPA9, SPTBN1, TBL1XR1, PAWR, PAPOLA, SPAG9

Decreased expression (100):
- MT2A (metallothionein 2A)
- TMSB10 (thymosin beta 10)
- GAPDH (glyceraldehyde-3-phosphate dehydrogenase)
- FTL (ferritin light chain)
- HSPA5 (heat shock protein family A (Hsp70) member 5)
- VIM (vimentin)
- RPL23 (ribosomal protein L23)
- RPL19 (ribosomal protein L19)
- TFPI2 (tissue factor pathway inhibitor 2)
- TM4SF1 (transmembrane 4 L six family member 1)
- TPT1 (tumor protein, translationally-controlled 1)
- RPLP1 (ribosomal protein lateral stalk subunit P1)
- IER3 (immediate early response 3)
- COXFA4L3 (cytochrome c oxidase associated subunit FA4L3)
- CYP1B1 (cytochrome P450 family 1 subfamily B member 1)
- RPS8 (ribosomal protein S8)
- PTMA (prothymosin alpha)
- GRAMD1B (GRAM domain containing 1B)
- RPS21 (ribosomal protein S21)
- ACTG1 (actin gamma 1)
- RPL35A (ribosomal protein L35a)
- S100A10 (S100 calcium binding protein A10)
- S100A6 (S100 calcium binding protein A6)
- ERO1A (endoplasmic reticulum oxidoreductase 1 alpha)
- RPLP0 (ribosomal protein lateral stalk subunit P0)
- EIF1 (eukaryotic translation initiation factor 1)
- RPS24 (ribosomal protein S24)
- HMGB1 (high mobility group box 1)
- RPL34 (ribosomal protein L34)
- CAVIN1 (caveolae associated protein 1)
- RPL31 (ribosomal protein L31)
- TXNRD1 (thioredoxin reductase 1)
- RPL36 (ribosomal protein L36)
- RPS19 (ribosomal protein S19)
- CALM2 (calmodulin 2)
- MT1X (metallothionein 1X)
- NQO1 (NAD(P)H quinone dehydrogenase 1)
- MYL12B (myosin light chain 12B)
- RPS25 (ribosomal protein S25)
- GNAS (GNAS complex locus)
- ARL6IP1 (ARL6 interacting reticulophagy regulator 1)
- RPS29 (ribosomal protein S29)
- RPL8 (ribosomal protein L8)
- RPS15 (ribosomal protein S15)
- RPL38 (ribosomal protein L38)
- RPS23 (ribosomal protein S23)
- RPS5 (ribosomal protein S5)
- TFPI (tissue factor pathway inhibitor)
- HMGA1 (high mobility group AT-hook 1)
- RPS11 (ribosomal protein S11)
- RPL30 (ribosomal protein L30)
- RPS20 (ribosomal protein S20)
- ATP5F1E (ATP synthase F1 subunit epsilon)
- RPL12 (ribosomal protein L12)
- VDAC1 (voltage dependent anion channel 1)
- HLA-E (major histocompatibility complex, class I, E)
- TOP2A (DNA topoisomerase II alpha)
- SLC25A37 (solute carrier family 25 member 37)
- LGALS1 (galectin 1)
- ITFG1 (integrin alpha FG-GAP repeat containing 1)
- BICC1 (BicC family RNA binding protein 1)
- RPL36AL (ribosomal protein L36a like)
- SERF2 (small EDRK-rich factor 2)
- GSTP1 (glutathione S-transferase pi 1)
- PFN1 (profilin 1)
- RPL9 (ribosomal protein L9)
- EFNA5 (ephrin A5)
- UQCRB (ubiquinol-cytochrome c reductase binding protein)
- PSMA7 (proteasome 20S subunit alpha 7)
- IGF2 (insulin like growth factor 2)
- SLC25A5 (solute carrier family 25 member 5)
- PDE4D (phosphodiesterase 4D)
- MYL12A (myosin light chain 12A)
- BASP1 (brain abundant membrane attached signal protein 1)
- BTG3 (BTG anti-proliferation factor 3)
- MARCKS (myristoylated alanine rich protein kinase C substrate)
- TUBA1B (tubulin alpha 1b)
- CALM1 (calmodulin 1)
- TUBB (tubulin beta class I)
- PARK7 (Parkinsonism associated deglycase)
- SLC38A1 (solute carrier family 38 member 1)
- H1-0 (H1.0 linker histone)
- SCD (stearoyl-CoA desaturase)
- RAN (RAN, member RAS oncogene family)
- CXCL8 (C-X-C motif chemokine ligand 8)
- OSMR (oncostatin M receptor)
- YWHAB (tyrosine 3-monooxygenase/tryptophan 5-monooxygenase activation protein beta)
- S100A9 (S100 calcium binding protein A9)
- LANCL1 (LanC like glutathione S-transferase 1)
- RAD21 (RAD21 cohesin complex component)
- NRG1 (neuregulin 1)
- RPL32 (ribosomal protein L32)
- RPL27A (ribosomal protein L27a)
- FKBP10 (FKBP prolyl isomerase 10)
- DEK (DEK proto-oncogene)
- TAF1D (TATA-box binding protein associated factor, RNA polymerase I subunit D)
- ROMO1 (reactive oxygen species modulator 1)
- NNMT (nicotinamide N-methyltransferase)
- RPL27 (ribosomal protein L27)
- AHNAK (AHNAK nucleoprotein)
